Organism: Homo sapiens
Source: Enrichr library LINCS L1000 Chem Pert
Set type: genes differentially expressed after treatment with a drug or compound
Resource: https://clue.io/

Up-regulated or higher (113):
ABCB6, ABCE1, ACAA2, ADCY9, AGER, AKAP13, AMDHD2, AMOT, APOA1, APOC4, ARHGAP19, ASGR2, ATN1, ATP6V0A1, ATXN2L, BAZ2A, BTBD7, C1orf56, C2CD2L, CACNA1G, CALU, CAND1, CCND2, CEP104, CEP68,
CHD1L, CHD8, CLCNKB, CLU, CNOT7, COPZ1, CRELD2, CSGALNACT2, CSNK1A1, CYP1A2, DECR2, DHRS7, DHX38, DTX2, ENSA, ERAL1, FGFR3, G6PC2, GGCX, GYG2, HNF4A, HNRNPF, HUNK, HUS1, ID3,
ID4, IDH3A, IER3IP1, IFNW1, IFT81, IGFALS, IL17RC, IL22RA1, IMPG1, INPP5D, ITGB5, ITIH4, KARS1, KAT8, KCND3, KDM6A, KIR3DL1, KIRREL1, KLHL20, KRT31, KRT4, LDOC1, LINC00115, LMF2, MAP4K5,
MIA2, MOG, MTCL1, MTF2, NABP1, NOX4, NR3C1, NR3C2, NRP1, NTRK2, NUDT7, NUP210, P2RY14, P2RY2, PLGRKT, PNOC, PNP, POLB, POU3F2, PPFIBP2, PPIA, PRPF18, PTPRB, RADX, RBCK1,
RTN3, SGF29, SLC26A1, SLCO5A1, TAF1D, TAFAZZIN, TBC1D1, TBX10, TIMP3, ULK2, ZKSCAN4, ZNF783, ZPBP

Down-regulated or lower (109):
ABCA5 ACAT1 ACTL7A AHNAK ANK1 AP1M2 AP3S2 AQP1 ARHGAP28 ARHGAP32 ARPC2 ASPN ASS1 ATXN7L1 BABAM2 BBIP1 BBS4 BFAR BMP7 BSPRY BTC C6orf62 CA12 CA14 CA4
CAT CBR3 CCDC33 CCDC40 CCHCR1 CEP83 CFLAR CHIC2 CHTOP COL9A2 COPS8 CORO1A CREB3L1 CROCC CRY1 CTF1 CTNND1 CTSD CUL4B CYLD CYP4A11 DAG1 DAXX DDIT4 DNAI2
DPP6 DPYD DYRK1B EED EHD1 EIF4E2 EML3 ESRRA ESS2 FBXW7 GABRE GAD1 GAPDH GATA3 GLUD2 GNA11 GZMB HAND2 HDAC6 HDGFL3 HGFAC HIKESHI HOXD10 HPRT1 ICAM3
IFNA2 IL4R INPP1 IQGAP1 JMJD6 KLHL21 LHX1 MISP NPEPL1 PARP1 PHGDH PKLR PLAAT1 PLSCR3 PSMD2 PTK2B REEP4 RHOV RNH1 RPA1 RREB1 SGCB SKIC2 SLC25A14 SMIM8
SORBS3 SOX11 SQOR STUB1 TIMP2 USP14 VPS26C YJU2 ZNF586

Gene set: CPC006 NCIH508 6H-BRD-K49371609-0.09
